Organism: Homo sapiens
Source: Enrichr library Sciplex Drug Perturbation Signatures 2025
Set type: genes differentially expressed after treatment with a drug or compound
Resource: https://jaspar.elixir.no/

Up-regulated or higher (498):
EZR, CLPTM1, TEAD1, EPHX1, HMMR, STAG2, CREM, ARL6IP1, TRRAP, SLC13A3, CLIP2, POLR2A, ADGRB3, PCYOX1, PDE4D, TBL1X, CKAP2, RPL34, VRK2, TUT4, ITFG1, KCNQ5, RSF1, SLC19A1, KMT2B,
MYO3B, JARID2, KMT2E, PARD3, MICAL3, AMFR, CLEC16A, KLHL5, TRIM37, EGLN1, KIF2A, DCAF7, MRPL13, HNRNPA2B1, NCAPD2, NMT2, PUM1, DSCAM, CBL, KPNA6, COPB1, YES1, SLC5A3, RAPGEF2, ST3GAL2,
ZCCHC14, SRPK1, ACLY, IP6K1, LHFPL2, PHF12, RPS16, STEAP1B, STX17, ELOVL6, CLSPN, WSB1, RSBN1, HIPK2, ZER1, ARIH1, MBNL2, TRPS1, DBF4, RICTOR, FAM13A, CWC22, TRIM28, CENPF, SRPK2,
AGO3, BCL2L1, UPF2, AP3M1, PSMF1, ASXL2, PHF3, BSG, COPB2, USP40, KIAA0232, RPS6KC1, DAGLB, UBE2R2, SCAF11, AK1, TBC1D22A, ANKRD28, SYNRG, CREBBP, ANKRD10, RDH11, UBXN7, DCP2, SFT2D2,
ITGA5, RSL24D1, CTNNB1, GPC5, ANP32A, LDHA, RHAG, CYRIB, GALNT10, ZFAND6, TUSC3, CRY1, PEAK1, PTPN1, RHOA, FHIT, EZH2, STAM, ERC1, PPP2R1B, HEPH, LRBA, ZNF398, MED13L, ATP11C,
CMC4, ANXA7, TMCO1, RNGTT, FOXP1, HNRNPD, PAN3, PRKCSH, KCNH2, FAM168B, AGO2, SDCCAG8, RCSD1, PAIP2, TMEM33, UBE2H, KMT2C, NUFIP2, HIVEP1, MKI67, NFATC2IP, SEC31A, MYO9A, PPP1R21, GPATCH8,
TRIM24, SOX5, PMPCA, NAP1L4, COG5, FAM222B, LTBP4, CHPT1, REV1, DOCK8, ATRX, HBG1, ARHGAP35, FTL, ZNF280B, GARRE1, CORO1C, PHACTR4, DDI2, RPS18, ATP5MF, SEPTIN6, TAB3, REV3L, ADAM10,
CLOCK, SEC16A, HM13, TLN1, IGF2BP3, NRIP1, PLD3, PSME4, EPS15, CHCHD3, BRWD3, RFX3, YWHAE, RAD51B, HECTD4, HNRNPA1, CTCF, SLC35E1, BRIP1, WT1, KRIT1, UBE2K, RNF38, BCR, ZNF277,
PPP1R9B, NUP54, CALR, TESK2, SGPP1, VKORC1L1, CDK5RAP2, SNAP29, DDX17, USP33, SEC63, BAZ2B, SFTPA2, MYADM, SPG7, HMBOX1, SPTLC2, TACC3, ZFP91, PABIR2, PRRC2C, RCC2, ZNF652, ADIPOR2, ASPM,
TAX1BP1, FUS, ATP6V1C1, ABHD5, WAC, QSER1, DCBLD2, ARHGEF2, MPG, MLXIP, RPTOR, ATP1A4, USP34, KDM4B, AKR1C3, ZC3HAV1, NCK2, SLC12A9, UBR4, RPL7L1, RPLP1, ARHGAP15, HSPA8, PRKAR2A, RRBP1,
RBBP6, NQO2, GAK, CREBRF, KIF14, PDCD6IP, PRDX5, ATL2, APOE, PI4KA, ZFAND3, KANSL2, CDH12, TNFAIP8, UTRN, INTS9, RAB18, PPP1R12A, RFX7, NRF1, GABRG3, SIK2, SMG7, CENPE, USP49,
FYCO1, RBM33, EXOC2, ACTN4, ZNF623, ACSL4, CENPC, CTNNBIP1, SMCHD1, ORAI2, RPS2, TRIP11, TANK, MAP1B, ARHGAP24, ERLIN2, NAA50, GOLPH3, RANBP9, ZCCHC7, NFATC3, USP45, TAF12, FRYL, PMEPA1,
PPARGC1B, TTC3, ASPH, AHI1, ANKS1A, PHTF2, PMM2, ZNF292, FAM13B, ROCK2, RPS24, SLC2A3, SCYL2, TLK2, HOMER1, EXOC6B, ASCC1, ZDHHC14, VOPP1, GFM1, WAPL, ENOX2, DMD, HADHA, PTPN12,
PKP4, TSC22D2, SF3B1, ZBTB20, UBN2, VCP, DIP2A, ASXL1, CDKAL1, CEP192, TCF12, TAPBP, ASH1L, ELAPOR2, CEP78, RPL32, CHD4, CLASP1, HDAC5, KMT2D, ZSWIM6, CASP8AP2, VPS35, TOP2B, TAF4,
LAMP2, ERCC3, MAML2, NADK2, IGF2R, BRD4, AUP1, LMBR1, XKR3, SLC38A2, RPL37, LRIG1, RAB7A, DTL, SENP6, CCNF, SOS1, NGLY1, MBOAT2, KCNH5, WDR36, PFN1, PABPC1, RPS3, NUDT3,
RPS9, NEDD4L, POLK, ZMIZ1, ZMYM4, PIK3C2A, NAP1L1, VIM, MACROD1, SPAG9, CAMSAP2, RPL12, VAMP2, WWOX, ACTR3C, HBZ, TOM1L2, MCPH1, MAP3K5, MAPK1, RPL15, MED15, TXNDC12, PARP14, NSUN6,
ACBD3, ATP2B1, EXO1, TLK1, GOLGB1, LPIN2, CARM1, MSMO1, R3HDM2, CBFA2T2, HIP1, P4HB, PSMB2, PRR11, CYSTM1, MAP4K3, SRGN, UBE3A, CA12, PDS5A, DHRS3, GMPR, DNAJC17, KMT2A, NCAM2,
OGA, FNBP1, MCAM, MED13, SHTN1, PFKP, AFF4, USP9X, CYFIP1, FNDC3B, ZFR, TOP2A, SLC7A11, ANK3, KPNA1, NOP56, FCGR2A, DEK, MKLN1, CYB5B, SPATS2, GNS, SEC22A, RSRP1, UBE2D2,
EIF4E, NBEAL1, FTH1, ATP11B, CELF2, KTN1, EPC1, PROC, COLGALT1, TMSB10, CCNY, IMMP1L, PHTF1, ZNF451, LARP4B, ABCC1, ITGAV, NPEPPS, DYM, CCDC47, STT3A, XRN1, SNX6, ARFGEF1, XRCC5,
ETNK1, BTN3A3, PDE8A, IGF2BP1, PHIP, CRADD, RNF213, RNF19A, KAT6A, CTTN, RPS21, PRAME, GDNF, RPS8, KLHL24, YEATS2, PPIB, PDE7A, COP1, EIF2A, PNISR, SCN9A, TBC1D5

Down-regulated or lower (499):
AAK1, ABCA7, ABL1, ABL2, ACACA, ACIN1, ACOT7, ACSL3, ACTG1, ACTL6A, ADAM17, ADGRV1, ADNP2, AFDN, AGAP1, AGFG1, AGPAT4, AHCTF1, AIG1, AK3, ALDH1A2, ANK1, ANKRD12, ANKRD23, ANKRD27,
AOPEP, ARID1B, ARL15, ASCC2, ATAD2B, ATF5, ATG5, ATG7, ATP2A2, ATP2A3, ATP2B4, ATXN2, ATXN7L1, BACH2, BAZ1A, BCAP29, BCL7A, BCOR, BDP1, BIRC6, BMP2K, BRAF, BRCA1, BRCC3, BRD2,
BTAF1, BTBD1, BTRC, BZW2, CAB39, CAPNS1, CAPRIN1, CAPZA2, CARD11, CBFB, CCAR1, CCDC174, CCDC57, CCNG1, CCT3, CD44, CDC14A, CDC42BPA, CDC5L, CDCP1, CDK13, CDK7, CDR2, CDT1, CDYL,
CENATAC, CENPP, CEP250, CEP85, CFAP161, CHD1, CHD7, CHML, CHST11, CLASP2, CLIC1, CMTM4, CNDP2, CNKSR3, CNNM2, CNOT1, CNOT10, COA1, CPED1, CR1L, CREB1, CSTPP1, CUL5, DAPK1, DCAF10,
DCHS2, DCXR, DDIT4, DDX49, DDX52, DDX56, DEAF1, DENND1A, DENND5A, DIP2B, DIS3L2, DLGAP3, DNAJB6, DNAJC7, DNM2, DNMT3B, DPY19L4, DSG2, DYRK1A, ECSIT, EEF1D, EEF2, EFTUD2, EHMT1, EHMT2,
EIF2B3, EIF2S3, EIF3K, ELOF1, EML2, ENO1, ENOSF1, ENPP3, EPB41, EPG5, EPRS1, ERP44, ETF1, ETFA, EVL, FAF1, FAM171A1, FAM178B, FAM184A, FAM193A, FANCI, FARS2, FASTKD1, FBH1, FBXW7,
FKBP5, FNBP4, FOXN2, GANAB, GAPDH, GAPVD1, GART, GATAD1, GBE1, GEMIN5, GFOD1, GFOD2, GFPT1, GGNBP2, GLB1, GLCCI1, GLE1, GLUL, GLYR1, GMPS, GNA12, GOLGA4, GOLIM4, GOLM2, GPATCH1,
GPCPD1, GSE1, GTF2H3, GTF3C2, GXYLT1, H3-3B, HACD3, HDLBP, HERC1, HLCS, HMGB1, HNRNPM, HNRNPR, HOOK3, HS2ST1, HSP90AB1, HSP90B1, HSPD1, IARS1, IFNGR2, IGF2BP2, IMMP2L, ITGA2B, JAK1, KANK2,
KATNBL1, KDM5A, KIF11, KIF20B, KPNA4, KRT19, KRT8, KYAT3, LARP1B, LCLAT1, LEPROT, LIMS1, LMNB1, LONP1, LPIN1, LRP12, LRPPRC, LRRC61, LTBP1, LYRM4, MADD, MAGI3, MAP3K2, MAP4, MAPK14,
MAPK8, MAPKAP1, MARCHF3, MBNL1, MBTPS1, MCM9, MDM2, MDN1, MEF2C, METTL15, METTL16, MFN2, MFSD2B, MIB1, MICAL2, MLLT10, MMAB, MRPL1, MRPL37, MRPS10, MRPS18B, MRPS27, MRRF, MSN, MTHFD1L,
MVD, MYB, MYCBP2, MYO18B, MYO1D, NAA25, NARS2, NCKAP1, NCOA6, NDUFA10, NDUFV3, NFE2L2, NIBAN1, NLN, NLRP1, NMT1, NMU, NOC2L, NOL10, NOL4L, NPM1, NR1H2, NR2F6, NR6A1, NSD1,
NT5DC1, NT5DC3, NUDC, NUP160, NUP214, NUP37, OGT, OLA1, OPA3, ORC5, PABPC4, PACS1, PACSIN2, PAFAH1B2, PARN, PATL1, PCSK7, PDCD11, PDIA3, PDIA6, PDPK1, PEX26, PFKFB3, PHC3, PI4KB,
PICALM, PIP5K1A, PKIB, PLCL1, PLEC, PLEKHM2, PLOD1, POLA1, POLR1B, PPA2, PPM1E, PPP1R8, PPP2R2A, PPP6C, PRELID2, PRIM1, PRKAR2B, PRKCA, PRKCB, PRKCI, PRKDC, PRMT3, PRNP, PRPF40A, PRPSAP2,
PSMA5, PTH2R, PTK2, PTMA, PTPN7, PUS7, RAB3GAP1, RAD23A, RAD9A, RANBP1, RANBP2, RBM14-RBM4, RBM15, RBM39, RBM6, RCC1, RCL1, RCOR1, RDX, RERE, RFWD3, RHD, RHOBTB3, RILPL1, RIPOR3,
RNF115, RNF216, RNF24, RNF8, RPF2, RPL22, RPL29, RPS14, RTN4, RUNX1, SACK1A, SAMD4A, SCAI, SCAND3, SCARB1, SCFD2, SERF2, SERINC5, SETD2, SETD5, SETDB2, SFI1, SFMBT2, SH2B3, SINHCAF,
SKAP2, SKIC3, SLC16A1, SLC1A5, SLC25A16, SLC25A21, SLC25A37, SLC35F2, SLC38A1, SLC9A1, SLCO2B1, SMAD3, SMARCA4, SMARCC1, SMC1A, SMC5, SMIM44, SMYD3, SNRNP40, SOD2, SPATA17, SPIRE1, SPNS1, SREBF1, SRMS,
SRRM2, SSBP2, SSRP1, ST13, ST3GAL3, ST6GAL1, ST8SIA6, STXBP1, STXBP5, SUGP2, SYNCRIP, TAF1D, TAF2, TAF3, TAMM41, TANGO2, TAOK3, TBCA, TBL1XR1, TBX18, TEX10, TFCP2, TFRC, THADA, TIAM2,
TIMM23B, TIMM44, TIMP1, TLE5, TMC6, TMEM41B, TMEM63A, TNIK, TNPO2, TOM1L1, TOMM40, TPR, TRA2A, TRA2B, TRIM33, TRPM7, TTC17, TTC21B, TTC7B, TTI1, TTLL11, TUBA1B, TXLNA, TXNIP, TYW1,
UBA52, UBAC2, UBE2J2, UBE2L3, UBE4A, UBE4B, UBR2, UBR3, UPF3B, URI1, USO1, USP32, USP6NL, UVRAG, UXS1, VARS1, VCL, VEZT, VGLL4, VPS51, VTA1, WDR27, WDR45B, WWP1, XRCC2,
XRCC4, YIPF4, YTHDF2, ZBTB38, ZCCHC2, ZDHHC5, ZEB2, ZFPM2, ZKSCAN1, ZMPSTE24, ZNF106, ZNF121, ZNF274, ZNF3, ZNF430, ZNF562, ZNF586, ZNF654, ZNF655, ZNF789, ZNF804A, ZRANB2, ZRANB3, ZW10

Set: K562 UNC0631 10NM 24H
